ERBB2 DRUGINHIBITION MOUSE GSE4066 SAMPLE 1853
Mus musculus, KEA3, kinase perturbations GEO library

Content: genes that change after a single kinase is perturbed (GEO study)

Genes (223):
Scd2, Rbp7, Ube2t, Jag1, Hrnr, Cenpq, Acss2, H2az2, E2f8, Cers4, Penk, Sat1, Ints6l, a, Klk8, Zfp146, 3110009E18Rik, Tle6, Mcub, Selenoh, Etv4, Them4, Alad, Sp6, Med4,
Tctn2, Mcoln3, Tgif2, LOC100505278, Selenbp1, Supt16, Mc1r, Syce2, Pmel, Defb3, Zfp275, Lce1a1, Csprs, Cyp2e1, Dusp1, Ttc8, Wif1, Ndufa6, Hmgn5, Cox6b2, Mettl8, Tyrp1, Baiap2l1, Tagln, Smc2,
Ccne2, Ppp5c, Smc4, Crabp1, Gnb2, Dnai4, Krtap5-2, Igfbp4, H2bc22, Plk1, Mad2l1, Cyp2g1, 2310010J17Rik, Rad51, Cks1b, Ckap2, Cth, Gpr15lg, Cenpa, Elovl6, Elovl3, Mki67, Dennd2d, Hoxa5, Hmgb3,
Gpc3, Lef1, H2ac23, Pam, Pcna, Serpinb3c, Ptgds, Oca2, Get3, Nrm, Cenpf, Cetn3, Melk, Ube2c, Acacb, Anln, Pctp, Clec2g, Tsc22d3, Gli1, Stfa3, Rrm1, Cfap36, Skp1, Gm14326,
Ncapg, Acsm3, Pclaf, Matn4, Haus1, Lig1, Cks2, Sostdc1, Rhbg, Trpm1, Kif20a, H2bc4, A330033J07Rik, Cbs, Dct, Rb1, Col4a5, Zbtb17, Hoxc13, MGC7817, Slc45a2, Tcf19, Rps13, Mis18bp1, Cdk1,
Slc7a8, Gmnn, Paqr7, Krtap16-1, Krtap19-5, Klf15, Ccna2, Npy, Sftpb, Tyr, Ccnb2, Ncapd2, Susd4, Pom121, Mpp7, Mbd6, Alox8, Siva1, Bdh1, Tdh, Tbx6, Robo1, Igfbp2, Mtm1, Gnmt,
Haus6, Igf2r, Scd1, Cep55, Asf1b, Kif22, Col11a1, Ncapg2, Stmn1, Racgap1, Mnd1, Cldn8, Chi3l1, Slc15a2, Krt32, Chtf18, Krt35, Bambi, Pitrm1, Tesc, Zwilch, Tdp2, Prc1, Gm9983, Fam117a,
Gm9790, Haao, Pcbp4, LOC100504949, Fos, Smpd1, Ccnb1, Uhrf1, Gm14399, Tm7sf2, Acot13, Clk1, Kif11, Flg, Birc5, Il36rn, Aldh1l1, Soat1, Pknox1, Mybph, Hmgb2, Cdc20, Rab40b, Tmt1a2, Hmgcs1,
Fggy, Ska2, Psip1, Ggh, Krt36, Fbp1, Mt4, Casp14, Gimap6, Pm20d1, Gpr143, F630007L15Rik, H2ax, Bmp8a, Cdca5, 4833441D16Rik, Cybrd1, Fads2, Rsrp1, Cenpk, KRTAP16-6, Tk1, Lce1b
